Gene list: Penicillamine-100 mg/kg in Water-Rat-Liver-1d
Species: Rattus norvegicus
Database: Enrichr library DrugMatrix
Set type: genes differentially expressed in rat or human cells and tissues after a compound
Resource: https://ntp.niehs.nih.gov/drugmatrix/

Up-regulated or higher (300):
Fabp1, Polr2g, Rheb, Tpt1, Ran, Hsd17b2, Fmo5, Son, Apoa1, Gk, Ubl3, C4bpa, Rack1, Sec11a, Lrpprc, Crym, Mtarc1, Clns1a, Dram2, Snrpel1, Slco1a1, Ndufa5, Urah, Akap4, Adora3,
Farsb, Itih3, Atp5pb, Ywhah, Cmc1, Atp6v1f, Nipsnap3a, Psmb2, Jtb, Slc2a2, Tardbp, Ivns1abp, Fabp7, Ankrd13c, Clp1, Otc, Marchf6, Mrpl17, Scp2, Cept1, Maob, Rnf128, Bri3, Acadm, Tfam,
Rps20, Tmed2, Fbp1, Prdx1, SULT1C1, Enpp2, Ube2b, Rps7-ps20, Micos10, Cyp3a23-3a1, Nme2, Col4a1, Hmga2, Ccl22, Lcat, Pacc1, Pigr, Retreg1, Il1rap, Nlgn2, Ebpl, Rps8, Dstn, Cltc, Lypla2,
Adi1, Fech, Ankrd46, Psmc1, Aadat, Cpt1a, C5l1, Dhtkd1, Mpst, Vtn, Echs1, Popdc2, Pgam1, Herpud1, Upb1, Dynll1, Rps19, Mrpl43, Fads1, Urod, Fkbp1a, Cdh1, Pgcka1, Pxmp2, Tspan12,
Sub1, Cd1d1, As3mt, Vegfa, Dcxr, C1qbp, Tmem14c, Clec4f, Gys2, Ahcy, Fndc3a, Kynu, Rbis, Pck1, Dennd5a, Mrps35, Cyp2c11, Thada, Trappc13, Cr1l, Cyp1a2, Tmem9b, Cd63, Ndfip1, RGD1564906,
Tarbp2, Vdac2, Magt1, Stard10, Jade1, Slc40a1, Krcc1, Selenoi, Ibsp, Plac8, Timm8a1, Gchfr, Acox2, Zfand6, Cib1, Smad5, Chpt1, Sult2a1, Cfi, Fetub, Perp, Cyp7a1, Hsbp1, Plg, Atp5mf,
Gsr, Ppif, Mbl1, Zfp36, Ldhal1, Rpl23, Gstm1, Stat3, Rida, Ctbp1, Canx, Fh, Fam98a, Spp2, Ftcd, Cul3, Proc, Gamt, Selenof, Ces1c, Slc10a1, Glul, Timm23, Hadh, Amacr,
Decr1, Zfp598, Asgr1, Sorbs1, Sephs2, Emc3, Hdip1, Dynll2, Asgr2, Mtarc2, Atp6ap2, Phb2, Rdh16, Hsd17b6, Tram1, Grpel1, Mtpn, Ybx3, Sult1a1, Pabir1, Inmt, Dpyd, LOC103690178, Nsdhl, Cyp2e1,
Mmp2, Timm10, Selenow, Serpina3c, Lamp2, Hspe1, Lyplal1, Cfl1, Ctsh, Nedd8, Gclm, Vmp1, Aldh6a1, Rpl18, Apoa2, C3, Oaf, Hif1a, Psmc5, Rab5if, Nipsnap1, Apcs, Pon2, Mrpl41, Havcr1,
Lsm5, Cpq, Cycs, Npm1, Cdk9, Plau, Ppp2r1b, Uqcrh, Ece1, Mpc1, Mcl1, Nlrp6, Itpa, Sc5d, Snx3, Mdh2, Hibadh, Stradb, Ptgr1, Alad, Id3, Ca3, Itih4, Rbp1, Rnf130,
Gnpnat1, Immt, Apoe, Slc25a3, Depp1, Hprt1, Gdi2, Pecr, Acox1, Rpl6, Cyp2c22, Vps51, Hacl1, Tceal8, Serpina10, Fmo3, Cdc42, Smim14, Xylb, Calm2, Icam1, Cdc50a, Sod1, Agxt2, Tacr1,
Rpsa, Cyp3a18, Scn4a, Cxcl11, C4bpb, Cxcl1, Ccl6, Vdac3, Cstb, Arf4, Clta, Lipc, A2m, Dpys, Psma6, Nqo1, Dusp7, Cd3d, Pgrmc1, Sds, Gsta2, Gnmt, Auh, S100b, Cdo1

Down-regulated or lower (300):
Aadac, Abcc6, Abhd8, Abi1, Acaa1b, Acaa2, Acadl, Acads, Acadvl, Acat1, Acly, Acp2, Acsl1, Acsl4, Acta2, Adh1c, Adipor2, Afg3l2, Agpat2, Aif1, Akr1a1, Akr7a3, Alb, Aldh3a2, Anapc11,
Anapc2, Aox1, Apoa5, Apoc1, Arhgef19, Asic3, Tat, Atp5f1c, Atp5mc1, Atp5mc3, Atp6v1c1, Azgp1, Baat, Bach1, Bkgd, Bmal1, Bnip3l, Bola1, Bsg, C18h18orf32, C9, Cavin3, Ccdc47, Ccs, Ceacam9,
Cideb, Cisd1, Cisd3, Clpx, Clu, Cmbl, Cope, Cops9, Copz1, Cp, Cpb2, Cpn1, Creg1, Crot, Csad, Ctdsp1, Cth, Cuta, Cxcl12, Cxcl9, Cyp2a2, Cyp2c6, Cyp4f6, Cyp51, Ddc,
Desi2, Dgat2, Dhrs1, Dnajc3, Dnase1l3, Uox, Dnpep, Dpagt1, Dus1l, Eef1b2, Eef2, Ehhadh, Eif2s1, Eif3g, Eif4g2, Eif5, Enpp3, Ephx1, Erp29, Etfb, Fads2, Fahd2a, Fam120a, Fasn, Fbxo9,
Fbxw5, Fcna, Fgb, Fth1, Furin, G0s2, Gars1, Gbe1, Gc, Gck, Gclc, Gda, Ghdc, Gjb1, Gldc, Glyatl2, Gnb1, Grhpr, Gsta3, Gstt3, Haao, Hadhb, Hikeshi, Hnrnpm, Hp,
Hrg, HSD3B, Hsd3b7, Hspa5, Hspa8, Hspb3, Ier2, Insig2, Ip6k1, Isca2, Ivd, Katnbl1, Khk, Pnp, Kmo, Lamtor4, Ldha, LOC100125365, LOC120101643, Lrp1, Lrp6, Lypla1, Macrod1, Manf, Map2k5,
Mat1a, Mgat4b, Mgst1, Mif, Mrpl15, Mrpl28, Mrps33, Mrps5, Mrps7, Mst1, Mvk, Mxd4, Myd88, Naxe, Ncln, Ndufa3, Ndufaf8, Ndufb8, Nfatc4, Nfe2l2, Nfib, Nit1, Notch2, Nptxr, Nr1h3,
Nrep, Nt5e, Nubp1, Nudt4, Nupr1, Osgin1, P4hb, Pah, Papss2, Park7, Parp16, Pbld1, Pcca, Pdia3, Pemt, Pfkfb1, Pgap6, Pitpnb, Pkdcc, Pklr, Pmpca, Pmvk, Pnrc1, Pon1, Ppa1,
Ppp1ca, Ppp1r3c, Prelid1, Prodh2, Psma4, Psmb3, Psmb7, Psmc4, Psmd13, Psmd2, Psmd4, Psme4, Pts, Puf60, Qki, Rab17, Rai14, Rarres2, Rbbp7, Rbm8a, Rcl1, Retsat, Rexo2, RGD1309362, RGD1561181,
RGD1565157, Rnase4, Rnf10, Rpl10a, Rpl12, Rpl21, Rpl32, Rpl39, Rps11, Rps15, Rps17, Rps6, Samm50, Sar1b, Sdc2, Sdf2l1, Sdhb, Selenop, Serp1, Serpina3m, Serpina3n, Serpind1, Serping1, Serpini2, Sert1,
Shmt2, Sigmar1, Slc22a18, Slc22a7, Slc66a2, Slco2b1, Slpi, Smpd1, Snw1, Sparc, Spcs3, Srd5a1, Srsf5, Stac3, Stmp1, Suclg1, Sult1e1, Sumo3, Swi5, Taldo1, Tbca, Tcp1, Tfrc, Tgm2, Tln2,
Tmem176a, Tmem205, Tmem256, Tmem53, Trap1, Trnt1, Tsc22d1, Tsku, Tst, Tubb4b, Txn1, Ube2l6, Ubqln1, UGT1A6, Uqcc2, Use1, Uso1, Vamp4, Vkorc1, Wbp1l, Wbp2, Wdr83os, Wfdc2, Zfp36l1, Znrf1
